CPC007 HT29 6H-ncgc00185684-02-10.0
Homo sapiens, Enrichr library LINCS L1000 Chem Pert

Set type: genes differentially expressed after treatment with a drug or compound
Resource: https://clue.io/

Up-regulated or higher (75):
- C11ORF48
- DNAH9 (dynein axonemal heavy chain 9)
- TCERG1 (transcription elongation regulator 1)
- ADH5 (alcohol dehydrogenase 5 (class III), chi polypeptide)
- MNAT1 (MNAT1 component of CDK activating kinase)
- PPARG (peroxisome proliferator activated receptor gamma)
- KCNQ2 (potassium voltage-gated channel subfamily Q member 2)
- JPT2 (Jupiter microtubule associated homolog 2)
- EDRF1 (erythroid differentiation regulatory factor 1)
- ACTG1 (actin gamma 1)
- DSG2 (desmoglein 2)
- FAM149B1 (family with sequence similarity 149 member B1)
- C2CD5 (C2 calcium dependent domain containing 5)
- BTBD2 (BTB domain containing 2)
- ARID5A (AT-rich interaction domain 5A)
- TRIM13 (tripartite motif containing 13)
- ADRA2B (adrenoceptor alpha 2B)
- STX1A (syntaxin 1A)
- DAPK1 (death associated protein kinase 1)
- CCR9 (C-C motif chemokine receptor 9)
- JUN (Jun proto-oncogene, AP-1 transcription factor subunit)
- PAX4 (paired box 4)
- APOE (apolipoprotein E)
- CCL25 (C-C motif chemokine ligand 25)
- MAIP1 (matrix AAA peptidase interacting protein 1)
- CD40 (CD40 molecule)
- CASP5 (caspase 5)
- CDH3 (cadherin 3)
- CBX4 (chromobox 4)
- ERLIN1 (ER lipid raft associated 1)
- COL8A2 (collagen type VIII alpha 2 chain)
- CGREF1 (cell growth regulator with EF-hand domain 1)
- ARHGAP28 (Rho GTPase activating protein 28)
- HSD17B11 (hydroxysteroid 17-beta dehydrogenase 11)
- UBE2C (ubiquitin conjugating enzyme E2 C)
- EDDM3A (epididymal protein 3A)
- CCHCR1 (coiled-coil alpha-helical rod protein 1)
- FZD1 (frizzled class receptor 1)
- BBLN (bublin coiled coil protein)
- DYNC2LI1 (dynein cytoplasmic 2 light intermediate chain 1)
- GAR1 (GAR1 ribonucleoprotein)
- C5 (complement C5)
- RBM15B (RNA binding motif protein 15B)
- EPOR (erythropoietin receptor)
- RRP8 (ribosomal RNA processing 8)
- DENR (density regulated re-initiation and release factor)
- PIGF (phosphatidylinositol glycan anchor biosynthesis class F)
- HDC (histidine decarboxylase)
- GZMA (granzyme A)
- PHKB (phosphorylase kinase regulatory subunit beta)
- DICER1 (dicer 1, ribonuclease III)
- ENTREP3 (endosomal transmembrane epsin interactor 3)
- CHRNA9 (cholinergic receptor nicotinic alpha 9 subunit)
- CDHR1 (cadherin related family member 1)
- GRID2 (glutamate ionotropic receptor delta type subunit 2)
- CEP85 (centrosomal protein 85)
- CAPN10 (calpain 10)
- CACNG5 (calcium voltage-gated channel auxiliary subunit gamma 5)
- AAMDC (adipogenesis associated Mth938 domain containing)
- CDC27 (cell division cycle 27)
- ASAP2 (ArfGAP with SH3 domain, ankyrin repeat and PH domain 2)
- EDA (ectodysplasin A)
- NOTCH1 (notch receptor 1)
- CEP83 (centrosomal protein 83)
- SNCA (synuclein alpha)
- AP2S1 (adaptor related protein complex 2 subunit sigma 1)
- GPATCH1 (G-patch domain containing 1)
- AFF1 (ALF transcription elongation factor 1)
- CEP76 (centrosomal protein 76)
- HNRNPD (heterogeneous nuclear ribonucleoprotein D)
- XPNPEP2 (X-prolyl aminopeptidase 2)
- DRD2 (dopamine receptor D2)
- CYP2W1 (cytochrome P450 family 2 subfamily W member 1)
- ASRGL1 (asparaginase and isoaspartyl peptidase 1)
- NAXD (NAD(P)HX dehydratase)

Down-regulated or lower (29):
CDS2 CHMP6 CCND3 ADRA1A FAM234B FKBP1A ATP2A3 APBB2 MIS18A CTRB2 DRAM1 QTGAL GLB1L IL16 ITGB5 NPRL3 CA5BP1 CYP1A1 KAT7 EED NR0B1 ADCY2 ABHD2 OR2W1 KHDRBS3
ATP8B4 MBD2 CDKN2A PRY
